Gene set: Benzethonium Chloride-138 mg/kg in Water-Rat-Heart-3d
Species: Rattus norvegicus
Database: Enrichr library DrugMatrix
Set type: genes differentially expressed in rat or human cells and tissues after a compound
Resource: https://ntp.niehs.nih.gov/drugmatrix/

Up-regulated or higher (306):
Cav1, Mmp15, Nexn, Ppp1cb, Cmc1, Herpud1, St3gal6, Emc10, Dph3, Rps19, Park7, Bckdhb, Srm, Vim, Ctbp1, Btbd1, Cidea, Nudt7, Clk3, Csrp3, Clpx, Selenow, Dlat, Cacna2d1, Aqp7,
Phospho1, Tspan12, Arl2bp, Tmem14c, Mrpl15, Mxd4, Ccdc141, Plxnb1, Poglut3, Ankrd13c, Sparc, Prps1, Isca1, Lias, Coq3, Mmrn2, Tmem9b, Med25, Sod1, Npm1, Pnrc1, Canx, Ppp1r12c, Hand1, Nop53,
Atp5mc3, Acta1, Ctnnal1, Plcg1, Sephs1, Tubb4b, Mlycd, Dnpep, Afg3l2, Gja1, Dyrk2, Tle5, Nme2, Acat1, Dennd5a, Scn7a, Rnpep, Napg, Pyroxd2, Tcp1, Rps8, Rnasek, Tmem82, Baz1b, Popdc1,
Ptcd3, Vegfb, Acadm, Pxylp1, Ube2e2, Ndufb10, Usf2, Dnajc15, Cycs, Ywhah, Snrpel1, Ldhal1, Stt3b, Fxr2, Myh11, Ipo7, Gpc1, Kdelr1, Psmb3, Slain2, Akr1b1, Fkbp1a, Spop, Lrrc4b, Col4a1,
Tfrc, Flna, Psma4, Alas1, Slc16a1, Dcn, Dhrs11, Ccdc47, Churc1, Hspe1, Rps6, Scp2, Ckm, Wbp1l, Bcas2, Penk, Fth1, Bmal1, Babam2, Prdx2, Cd36, Rnf7, Ndufa5, Polr2f, Cnot10,
Ankrd10, Slc25a4, Wls, Cxxc5, Pnrc2, Mat2b, Sorbs1, LOC100910973, Nek7, Mrpl17, Hadh, Itga7, Zfp142, Oxr1, Ppp1cc, Cfl1, Hikeshi, Rtn1, Fyco1, Sugp2, Dars1, Eif3h, Mpnd, Serbp1, Mpst,
Dync1li2, Tmed9, Pccb, Vps25, Aoc3, Rack1, Coq10a, Nfib, Slc4a1ap, Prp2, Ppfibp1, Timm10, Tbca, Pfkm, Fabp4, G0s2, Uhrf2, Chchd3, Fmc1, Pdk2, Hnrnpm, Dhrs7c, Tmem65, Mavs, Psmd2,
Vdac2, Pitrm1, Adi1, Dynll1, Habp4, Gclm, Timm13, Anxa1, Inpp5a, Chrac1, Eif2b4, Ehd1, Cox7a2l, Nnt, Cox10, Anapc5, Slc25a20, Gripap1, Ndufv2, Ubr5, Mrpl28, LOC685548, Anp32e, Pdia3, Dmac1,
Hspa5, Bola1, Akt2, Rpl23, Rps10, Clu, Ncoa1, Grpel1, Hspb8, Tyrobp, Wbp2, Ddi2, Trim35, Fblim1, Kiaa1191, Txndc15, Fahd2a, Pgam1, Tppp3, Sox18, Arf5, Cbfb, Rrad, Rpl12, Tmem256,
Cox5a, Nedd8, Sdcbp, Mrpl16, Tuba1b, Khdc4, Mrpl18, Mrps30, Tnfsf12, Serpinh1, Mdh1, Tmed2, Ppp2ca, Mfn2, Phyhip, Gipc2, Hnrnpk, Tm9sf2, Sparcl1, P4hb, Fgf9, Txnip, Urod, Dusp11, Hadhb,
Tarbp2, Osbpl9, Bri3, Mtarc2, U2surp-ps1, Cd74, Srsf11, Ttn, Klc1, Lamtor2, Atp5mf, Tns1, Gpr21, Cd63, Exosc4, Ints13, Efr3a, Prdx1, Golga7, Arap1, Nomo1, Obscn, Eif5b-ps1, Acyp1, Lrpprc,
Lamp1, Hk1, Dnaaf9, Lamb2, Tmem126a, Cs, Scn1b, Nudt4, Ndufa3, Acaa2, Fitm1, Rtl8a, Ilk, Mrps15, Acox1, Itgb1bp2, Slco2b1, Txn1, Decr1, Ppp2r1b, Bzw2, Psmb7, Htra3, Camk1, Dsp,
Acads, Slc35f5, Igfbp5, Gstp1, Aldh6a1, Kdelr2

Down-regulated or lower (294):
Sgcb, Pcmtd2, Rps17, Prc1, Lmcd1, Lamtor1, Sh3bgr, Nrep, Samm50, Plec, Trak2, Hbs1l, Pln, Wipf3, Vps51, Perp, Apoo, Isg20l1, Mrps16, Amfr, Ccn2, Fhl2, Adprhl1, Tcp11l2, Ddx50,
Septin2, Cox8b, RGD1561181, Pdlim3, Higd2a, Hipk1, Pacc1, Fhl1, Rai14, Spink8, Tcf4, Kcna2, Rere, Ibsp, Lamb1, Popdc2, Mbd3, Irf9, Adam15, Pgap6, Rpl6, Dram2, Glul, Lmod2, Kgd4,
Gspt1, Mrpl41, Podxl, Dapk1, Cdc5l, Sms, Cavin2, Pgk1, Stmp1, Tnip1, Sln, Ndufaf8, Mrpl30, Coa5, Uqcrh, Scn4a, Slpi, Vdac3, Tor1aip1, Tspan3, Mpc1, Bsg, Hspa8, Ybx1, Laptm4b,
Ube2j2, Kmt2b, Brd2, C1qbp, Macrod1, Cavin1, Mtch2, Gdi2, Adsl, Dpp7, Atp5po, Ywhag, Cdk11bl1, Gbe1, Sars1, Cox7b, Alpk3, Smpd1, Mrps23, Rrp7a, Lzts2, Banf1, Pabir1, Cryab, Mtmr2,
Retreg1, Ndufs2, Chst10, Abra, Myl3, Ltbp4, Cavin3, Med1, Ucp2, Micos10, Tsc22d1, Mrfap1, Gsta2, Nisch, Pecr, Alb, Rps20, Tpt1, Sypl1, Faap24, Pklr, Ppp1r14c, Pkp2, Rps3a, Ndufb5,
Eif4a1, Hrg, Cnot2, Nptxr, Plpp3, Ccr5, Atp6v0b, Man2c1, Rnf185, Eln, Depp1, Pgm5, Ciao2a, Bach1, Ldha, Fech, Jup, Atp5mc2, Pts, Cul3, Snrpb, Hspb6, Taldo1, Sert1, Rangrf,
Gfm1, Ybx3, Schip1, Snw1, Chordc1, Map2k5, Kcnt1, Adra1b, Gatad2b, Mmp14, Chd4, Trim72, Capn15, Tmem134, Inhbe, Pde4dip, Atp5f1c, Pxmp2, Baat, Rasl10b, Mrps7, Rbis, Asic3, Arl6ip5, Adamtsl4,
Arhgap21, Uxt, Pkig, Akr1a1, Rnf114, Mlip, Myo9b, Furin, Pmp22, Bag3, Cox6a2, Tnfrsf12a, Tmcc2, Khk, Col6a3, Mmp2, Snx3, Mrps14, Atp6v1c1, Pfdn1, Selenop, Pdp1, Cpd, Dst, Ndufb8,
Mylk3, Ngdn, Acss2, Snx5, Rpl29, Adora3, Glod5, Smad5, Eif2s1, Klhl41, Cisd1, Kansl2, Fermt2, Casq2, Ndufb11, Ndufa10l1, Btg2, Mdh2, Puf60, Hhatl, Prph, Mrps35, Etfb, Fam120a, Foxa3,
Ppp4r3a, Cstb, Mag, Psmd13, Mgat3, Atp5pb, Usp2, Ciao2b, Ivd, Pole4, Slc6a18, Anapc11, Tsc22d4, Nipsnap1, Xirp1, LOC690109, LOC100125365, Lman1, Klf9, Ndufb7, Col6a1, Hmga2, Ppp1r18, Mybpc3, C18h18orf32,
Cltc, Ciapin1, Papss1, Tomm22, Guk1, Sod2, Rexo2, Ghdc, Abtb2, Rps11, Psmd11, Ccnd2, Araf, Tagln2, Tnf, Pdk1, Adamts1, Csde1, Tmem38a, Atf3, Esd, Mcee, Ptgr2, Mrps5, Phldb1,
Baiap2, Dusp2, Rbpms2, Mfap5, Pcsk6, Pitpnb, Arid2, Sdhb, Atp5f1d, Pcsk7, Tacr1, Palm2akap2, Atp5mc1, Lage3, Bckdk, Eef1b2, Nlgn2, Immt, Rpl10
